Set: BRD-K91060460
Species: Homo sapiens
Database: Harmonizome dataset LINCS L1000 CMAP Chemical Perturbation Consensus Signatures
Set type: small molecule perturbation
Association: gene-small molecule associations by differential expression of gene following small molecule perturbation
Measurement: gene expression by L1000 assay

Increased expression (192):
TIMP1, KAT5, FOXA1, CFH, FTH1, TIMM17B, FGGY, HMGCL, PTHLH, TBC1D9, PIR, PHF8, WDR13, HSD17B3, PLPPR1, GPKOW, MYOM1, ZNF701, TOPBP1, ZNF180, RAB27B, F8, ADRB2, NUPR1, TMPRSS4,
KRT15, AZGP1, ZNF532, IFT70A, PSMB1, GLOD4, CCNO, OGFOD3, GBP2, ZNF432, CFD, GAPDHS, PLA1A, CYP2E1, MLPH, PLAAT1, CCDC22, ZNF226, CCT6B, POLR3C, KRABD4, ACVR1, DHX8, SNX13, CKMT2,
ANXA10, ZNF329, CPSF4, ZDHHC4, ZNF587, ERMAP, SNRNP35, F5, MMP19, NAA11, ZSCAN9, TRIM27, KYNU, CFB, CD63, MB, LANCL2, AGTR1, CPT1A, RBM15, TNFRSF9, TFPI, GRIK2, KLHDC2, PRR14L,
C5, ITIH3, CA5B, PSMB6, ARAF, SLPI, GPR17, TSN, ICA1, DDX43, HSPB3, DNALI1, NSD1, SPAG7, MAGED2, COX7A1, IL1R1, MARCHF1, HS3ST1, GRIA3, EXOSC7, OARD1, PRSS16, ARNT, VAMP4,
ARNT2, AFTPH, LINC00623, PTPRU, NNMT, MACROD1, SGCD, PMF1, MYL2, WDR45, SLC9A8, ELF3, PRAME, POM121L9P, MAP3K5, F3, DCUN1D1, TRIM45, BCKDHA, NCBP3, ZKSCAN4, KAT8, ACKR4, CFAP69, MUC1,
CXCL2, PSCA, RCAN2, FN3KRP, ADAM28, CYP4F11, ZNF671, ATPAF2, ZPBP, PLP2, PYHIN1, LRRC36, TUBA3D, ENTPD3, ZNF764, DNASE1L1, ZBED5, ZNF586, IFT122, PEF1, SIRPG, ZNF83, EDDM3A, SLC16A6, KALRN,
TOR3A, TRAPPC6A, PRSS21, RPA2, PIK3CB, AZF1, C14orf93, SPDEF, CLEC5A, PPP1R8, EOGT, RPL10L, FZD10, P2RY10, PARL, NOTCH2, TNIP3, FIP1L1, CYP1B1, TRIM13, CSN2, CSN1S1, CDC73, KHNYN, DERL2,
S100A13, ARFIP1, ZBTB3, EDC4, CFHR4, HABP2, AARSD1, ZNF606, C4BPA, GAD1, FUZ, PATZ1, MPL, PTH2R, DCPS, NFIX, CFHR2

Decreased expression (205):
KLK1, INTS13, AASS, PCBP3, CDX2, BOK, CACTIN, CHP2, FABP2, MZB1, KBTBD11, CYP46A1, ABHD6, VIL1, CYTH4, NHERF4, UGT2A3, GNA11, PTGDR2, RTL8C, SAMD4A, LCP2, ATOH1, AGPAT5, BRD7P3,
TCF15, FER, ARHGEF10, ST3GAL5, GLI1, SULT4A1, PPP2R5D, TSPAN12, SSBP2, CHRNA5, CSDC2, HSD3B2, KCTD5, UBTD1, TEK, GATA6, BTNL3, PAIP2B, SLC22A13, KCNAB3, BEST2, RGS19, RAB31, HOOK2, SCN4A,
GIPC2, GPR4, NYX, MYH9, AGAP2, ABLIM1, CHRNA3, KLHL4, TMEM59L, OAT, PPP1R14D, EVL, WASF3, RAPGEF5, RPS6KA1, H1-0, BCL11B, LETM1, SLC26A2, MINDY2, NOP2, ACLY, EFNB1, ME2, PAWR,
ZBTB7A, AJAP1, ESR2, ISG15, ATP1A3, AVP, CDHR2, MSI1, TUBBP5, GRAP2, MUC3A, C8orf44, TCEAL9, RASGRP2, LARS1, ZNF711, CORO1A, MACF1, TIMM44, PIN1, MAP3K13, PDSS1, PRDM11, SETD3, ARSF,
ZNF197, PPP2R5B, ABCB1, LCT, MLF2, HMHB1, PRDX2, LRRC19, SIX6, PTPRS, SNX24, ARVCF, SLC25A3, ITGA7, GNA12, JMJD6, COL4A2, ATF7IP2, DNTT, DCAKD, H1-6, ARHGDIB, GUCA2A, PLIN3, DFFA,
OAS1, NUBP2, PPP2R5E, MYOG, LILRB1, GNB1L, CLDN6, MKNK2, GDF2, RETN, ADAMTS7, RCBTB2, SLC9A2, MOAP1, FLT4, CA7, MARK4, SPINK2, CDC42EP1, ICAM4, ATP5F1D, ENTPD2, CD300A, ACE2, TOP1,
BCAT1, SREK1IP1, SPARC, SYNJ2, DRD4, ABHD17B, IFI44L, PFDN1, XRCC4, YME1L1, DGAT1, HEYL, TSPAN7, FOXN1, ACYP1, ARMC7, SLC25A37, MYO7A, DTX3, SATB2, MXRA8, HHLA2, JCAD, HRH2, KIR3DL3,
GCG, ITPKA, CREB1, ROBO3, ZMIZ1, APBB1, LTA4H, AGAP1, TNRC6B, RAB11FIP3, F2RL1, FOXL1, SEMA3G, KCNK12, CHD1, NAALAD2, FLT1, DRD3, DENND2A, NFE2L2, NDUFAF4, SNAI1, HSPA12A, LILRA2, UBE3C,
CDC6, PDLIM4, EML1, ZSWIM1, DLD
